Organism: Homo sapiens
Source: Enrichr library RummaGEO DrugPerturbations 2025
Set type: genes differentially expressed after treatment with a drug or compound
Resource: https://rummageo.com/

Up-regulated or higher (698):
ACTA2, LRRN2, F8A2, DSCAML1, FAM78B, TSPAN4, ARHGEF17, OLIG1, SDC2, THBS1, DNALI1, ZDHHC2, HACD4, ABCC5, MGAT5B, WASHC3, CANX, PLAAT3, ARF4, LITAF, RLN1, TMEM86A, CDPF1, FXYD6-FXYD2, TRAF4,
JPT1, PDK4, HIP1, ACTR8, SDSL, NSMAF, SPATA20, IGDCC3, HOGA1, EFNB1, DNAJB11, ARL6IP5, NPEPL1, IFITM1, ZPR1, ZSCAN5A, BCAM, CBARP, BEX4, TEX9, ATPAF2, TK1, YWHAB, CWC25, TNFSF12,
TUNAR, FCGRT, VPS52, PCDHB16, MANEAL, CLN5, C1GALT1C1L, PTPRT, ALDH7A1, CD99L2, IRAK3, WNT7B, SAMD13, SPINK13, LMNB2, IFI27, ZBED1, NXPH3, NKX2-2, HOXB5, EBAG9, B3GALNT1, SORBS3, ACE, MTRFR,
TVP23C-CDRT4, GPX3, EIF5A2, APOBEC3G, TMX4, FZD8, MAGEF1, PEX6, ZNF135, GSTM2, SPSB4, DDAH2, DRC9, OSER1, ATP6V1B1, SH3BGRL, ZSCAN1, RTF2, N4BP2L1, RHOQ, PRICKLE2, ATP6AP2, AMPH, SGCB, SFXN5,
RASD1, CSF1, PDHB, GPR160, GRINA, ALDH3B2, TCEAL2, CHST3, SLC46A3, PAFAH1B2, CPVL, SEC62, KRT15, CYP4V2, TFDP2, ZNF503, GATA2, CLIC2, EOMES, ENTREP1, PSG8, JHY, ADCY1, KIT, SCD5,
SEC61A2, CERS2, CTSH, WBP2, GSTM4, SHISA2, KIF26A, PAX2, GGH, UBE2A, ACSS2, FSTL1, HTRA1, KCTD2, MAB21L4, RET, AURKA, IFI27L2, DBF4B, DNM1, FDXACB1, NUP85, IRX2, PLXDC2, RECQL4,
OLFM1, EFEMP1, SOX9, AP2M1, CD24, RIMBP3, FAM219A, FOXI1, FN3K, HMX2, TFE3, ALOX15, CD36, HIVEP3, TLCD5, CXCR1, C8orf48, PRDM11, RARA, TMEM74B, LOXL1, SLC49A3, TUSC3, HID1, PCDHGC4,
GNAS, COPS2, SHISA4, CNN3, KLHL9, HSD17B4, WWC3, VAX2, ADCY2, PSMD6, MUSK, PXMP4, TP73, RNF180, MNS1, CYRIB, PCDHA5, SIRPA, ALG9, GPR27, C20orf204, FBXL5, LGALS1, RBP5, CERS4,
PCDHAC2, ARID5A, STK17A, JAK2, GNAI2, TBX10, MELTF, ABI2, CACNG2, SULT1A2, BRD3OS, SCN1B, ETNK2, SLIT3, KCND3, TTI1, HSPB8, IQCJ-SCHIP1, PDK2, PCCB, CNTNAP1, UBL3, TMED7, PRKACB, HLA-DQA2,
MIMS2, AK3, COL12A1, GRAMD2A, HS3ST1, PAIP2, STK24, CLCA2, STXBP5L, PTPRU, PIGZ, IGFBP2, UTP23, PLAAT4, ENGASE, MAP1LC3A, MAP1B, PKIA, TUBB3, UPK2, ZNF486, ZNF43, C18orf32, DCUN1D1, BEX2,
MCC, MICU2, CRMP1, ROBO3, ACSF2, CHMP5, PPP1R18, SUCLA2, SYT17, GMPS, FAM135A, OPA3, C5orf15, FUT4, PHF10, LMTK1, DNAJB5, GSTA3, MRAS, PCDHB13, CCND2, RTN2, RAB39B, CCNG1, SNX21,
CHST14, TSKU, TOMM34, TVP23B, VAV2, RIPPLY3, GAS6, ZNF738, HOXB4, MYOZ1, DERL1, UBB, CIMIP2C, GLT8D1, RAMACL, UBAC2, ESRRB, RAB11FIP3, UGT1A6, PRSS23, TUBB2B, PCDHA9, HPN, CREB3L4, PDGFD,
ARX, RSRC1, LCMT2, AP4S1, CABLES2, IGFBP4, TGFB1I1, WDR5B, TGFB1, MED9, DNAJA1, SPATA24, TENT5B, SPA17, SCAMP5, OSR1, SLC16A2, PDE3B, CTSZ, CHST11, PRTG, ADAMTSL5, CNOT8, SHB, TSPYL2,
SLCO3A1, RGL3, PSMD2, CCNDBP1, MAPK7, SPART, CYP2B6, EEF1A2, SENP5, USP11, SLFN12, NKX6-1, SPATA2, DCP2, FLNA, TTC12, ABCC3, ELOVL3, SCN1A, ADAMTS9, DOK7, TESK1, OGG1, NTNG2, MUCL1,
GNA14, AIFM2, RAB7A, RPSA2, ATOSB, SEZ6L2, CALCA, ACSL5, SCARA3, DENND6A, ORC3, MGP, OBSL1, RAB22A, ALDH3A2, ARMCX2, UBE2L6, ARHGAP45, SPTSSB, NOSTRIN, LGALS3BP, NBPF6, EGFLAM, MED4, NELFCD,
CALR, RGS12, GPSM3, ZC3H3, PLEKHB1, EVA1A, ARL4D, MSX2, MAGED4, ALKBH5, CFAP251, BMPR1B, ALKBH3, EFS, CALML5, ZBTB18, REEP5, VWA5B2, TM4SF1, MGAT4B, MACIR, STIMATE, ALOX5, DMTN, DNASE2B,
TRAPPC9, DKK1, FXYD5, DMBT1, SRC, CCDC82, SCGB2A2, GPC4, CDSN, SMU1, CPNE9, ABTB3, DIDO1, SNTA1, ACBD4, LIN7A, ZNF880, ANPEP, SLC9A7, IL4R, MAL2, PRIMA1, PIGX, COPS3, TBL1XR1,
TCF7L1, CPE, FAM240C, JRK, RRAGA, ATP1A3, BST2, OPRL1, UNC5D, EXT1, TP53I3, RPS6KL1, EID1, UNK, F8A3, RAB18, ZSCAN18, C8orf33, KRT23, ZFTRAF1, NALF2, NHERF1, UNC5A, INHA, SNX24,
FBLN1, APOBR, NFKBIE, TMPRSS6, ITM2B, ANXA6, NXPE3, SOAT2, GPC1, SLC22A17, SHMT1, RFT1, ZFP28, HSPB6, GSTP1, TCEAL6, PSORS1C2, SAP30BP, ASB2, AARD, CST4, CES3, WSCD1, PAX6, DEMA1,
CANT1, TINF2, ELMO2, LRRN1, INSM1, KCNK2, IFITM2, CLDN1, SPECC1, GNA15, CYP4F2, ASMTL, C11orf71, CD59, ZDHHC8, CXCL1, SPATC1L, ZNF229, WT1, ASRGL1, MCAM, FAXDC2, ABHD6, BNIP2, KLK13,
SLC4A11, CAMK2N2, DHRS7B, SP6, ZNF582, ACTBL2, CHMP4B, CGGBP1, GRB2, PLAAT1, HLA-DRA, PCGF2, NANOS1, ACTL6A, RNF114, MAP6D1, CABP4, PCCA, ST6GALNAC2, CDC42SE2, MPZ, PRELID3B, GREB1, LRG1, RNF214,
ZIK1, PPP4R4, GJD3, FAM20C, TPGS1, ORAI3, FASN, ADSS1, SCGB1D2, GNAT3, DCP1A, STMN4, POTEI, DPP4, STARD3, TIMP2, C5orf46, DPF1, IRX1, TSPAN5, ST8SIA4, TPM1, ADGRB2, MB21D2, IFITM3,
CRELD1, SARDH, B3GNT9, TRO, FGFR3, RAC2, TTC36, PFN2, PCDHA11, ACKR4, UBA3, DRC3, SORCS2, MYNN, C19orf12, CLSTN3, UBE2D3, MACROH2A2, CWC15, DENND2C, DCBLD2, KNDC1, DISP2, SPPL2A, PADI3,
HSD17B12, ITGA3, KREMEN2, ING1, NALF1, INSIG2, SLFN11, CNKSR3, SOX3, DTWD2, CSNK1A1, KLK5, KLK6, ZNG1A, CSTF1, NAA60, LXN, C5AR2, ZNF572, GABRQ, TOP2A, GOLGA7B, HLA-DRB1, MTCL2, FMNL1,
CRISP1, TUB, PCNP, PTPRE, ZNF287, SIAE, TSPAN31, LUM, GRAMD2B, DVL3, GINM1, PCDHB3, MAP3K3, FOXI3, MAGED2, LRCH3, SLFN13, CHD3, MAP6, ZNF730, PIGU, CBLN2, PLEKHH3, ACTN1, CRYL1,
NRG2, PHYHIPL, CST3, SPMAP2, PDE1C, ZFP92, ARRDC4, GPR173, ADGRB1, DEFB1, SEPTIN8, ZNF18, TDO2, ZNF257, SULF2, CRISP3, PSG4, PYGO1, FGFR2, MBD4, TMEM11, ISG15, GSDMD, PACSIN1, PGAM2,
NKX2-8, NPY1R, GJA5, FRMPD3, PPT1, DRC12, MICB, FGD5, RBM7, TMOD2, ZNF726, PHF21B, MZB1, PYROXD1, SELENOK, PREX1, RBM23, CHMP1B, SPOCD1, PCDHAC1, PRR36, WNT5A, HOXB6, ZNG1E, SKIL,
ZNF639, REEP2, CCDC50, UBAP1, ALOX15B, NPTXR, THNSL2, HFE, ZNF34, ZNF219, DIO3, HEXIM2, CTSB, IFT52, CBLN1, APEH, CDC16, TUBA1A, HOXC12, MT1G, PHAX, GASK1B, SNX7

Down-regulated or lower (590):
ABCB8, ABCF2, ABITRAM, ACAA1, ACAD8, ACADM, ACADS, ACAP3, ACO2, ACP6, ACSS3, ACTR3, ADRB2, AGK, AKR1B10, AKR1C1, AKR7A3, ALDH18A1, ALDH1A1, ALDH2, ALDH3B1, ALG1, ALG8, AMMECR1, ANKRD22,
ANKS6, ANO9, ANTXR2, AP4M1, AP5Z1, APCDD1, ARHGAP1, ARHGAP6, ARL4A, ARRB2, ASB13, ASCC2, ASH2L, ASIC1, ASL, ATAD3A, ATAD3B, ATOH1, ATP2A3, ATP2C2, ATP6V1C2, ATXN7L1, AWAT1, B3GAT1, B4GALT2,
BACE2, BAG4, BAIAP2L2, BCDIN3D, BCL11B, BCL2, BCL2L14, BET1, BMAL2, BPGM, BPIFB1, BRF2, BTN3A2, C14orf132, C17orf58, C1orf174, C1orf198, C1QTNF6, C2CD4D, C4BPB, C4B_2, C9orf152, CAAP1, CABLES1, CABYR,
CACNB3, CALML4, CAPN9, CASP2, CASP4, CCDC146, CCDC190, CCDC71L, CCN6, CCNP, CCT3, CCT7, CDC42EP1, CDC50B, CDK18, CDK5RAP3, CDKN2B, CEACAM1, CGREF1, CHEK2, CHRM1, CIZ1, CKAP4, CKMT1A, CKMT1B,
CLDN12, CMPK1, COASY, COG5, CPB2, CPNE3, CPNE7, CPSF4, CRCP, CREB3L1, CREB3L4, CRIP3, CSAD, CSNK1E, CSTA, CTDSPL, CTPS1, CTSC, CTSV, CYP51A1, CYSLTR1, DAPL1, DEFB105A, DEGS2, DERL3,
DHRS9, DIPK2A, DKC1, DLGAP3, DLL3, EEF1A1, EEF1G, EHD3, EIF3B, EIF3E, EIF3L, EIF4EBP1, ELF3, ELF5, ELP2, ENTPD3, ENTR1, EPHA1, EPHA7, EPHB4, EPRS1, ERGIC2, ERLIN2, ERV3-1, ESPN,
ETFA, EVA1C, EVL, FABP5, FAHD2B, FAM24B, FAR2, FBL, FBXL16, FCHO1, FGF13, FKBP14, FOXA3, FOXP2, FRK, FSCN1, FYB1, FYCO1, FZD9, GABPB2, GADD45A, GALM, GALNT1, GALNT12, GALNT14,
GARS1, GATB, GATM, GBGT1, GCAT, GDF11, GLB1L2, GLI3, GLMP, GMDS, GNB4, GNPNAT1, GOLGA6L9, GOLPH3L, GORASP1, GPAT3, GPATCH4, GPHRA, GPR35, GPR37, GPT2, GRWD1, GUCY1A1, GUCY1B1, H2AC25,
HADH, HADHA, HDHD5, HES2, HIBADH, HIBCH, HMGA1, HMOX1, HMX1, HOXD3, HOXD4, HOXD8, HS3ST6, ICA1, IFT56, IL12RB2, IL18, IL20RA, ILF2, IMPACT, INPP5B, IQGAP3, ISG20, KANSL1L, KCNK1,
KDELR2, KDELR3, KHSRP, KIF6, KLF8, KLHL13, KLHL22, KLHL8, KLRG2, KRT19, KRT78, L3MBTL2, LAD1, LAMC1, LAMC2, LAPTM4B, LARGE2, LDHB, LDHD, LENG9, LETM2, LHX8, LIMK1, LNP1, LOC102724560,
LPAR1, LRCH4, LRFN4, LRRC10B, LRRFIP2, LRRK1, LRWD1, LSM1, LTAP1, LTBP3, LZTR1, MAD1L1, MAPK10, MAPKAP1, MAPRE2, MARCKS, MARCKSL1, MCM7, MDH2, MEIS1, MEIS2, MEST, METAP1D, MEX3A, MFSD12,
MLLT11, MLPH, MLXIPL, MMP1, MRPL13, MRPL37, MRPS2, MRPS35, MRRF, MS4A15, MSTO1, MT1E, MTAP, MTHFD1L, MTHFD2, MTURN, MYC, MYD88, NAAA, NADK2, NADSYN1, NAIP, NANS, NAP1L1, NAPG,
NARS2, NCCRP1, NCDN, NDUFS2, NFE2L3, NHEJ1, NHLRC3, NIPSNAP1, NKD2, NKX3-1, NLN, NLRP2, NOA1, NOB1, NOCT, NOXO1, NRIP3, NRN1, NRTN, NT5C3A, NT5DC1, NT5DC3, NUP188, NUP42, NVL,
P2RX2, P2RY6, PABPC4, PADI2, PAFAH2, PAICS, PAQR3, PARP8, PCDH20, PCSK9, PDE4DIP, PDIA5, PDLIM4, PDSS2, PFKM, PGM2, PHF14, PHGDH, PHKA1, PICK1, PIK3C2G, PITHD1, PITPNB, PKN1, PLA2G3,
PLA2G4E, PLBD1, PLEKHG7, PLEKHO1, PLG, PLPBP, PLPP5, PLS3, PMPCB, PNPLA7, PODXL2, POLD2, POLDIP2, POLR3G, POLR3H, PPARGC1B, PPIF, PPP1R14C, PRAC2, PRELID3A, PRKAG1, PROSER1, PROSER2, PRR22, PRXL2B,
PSMA8, PSMD4, PSMD5, PTCD1, PTDSS1, PTGER3, PTGES, PXDC1, PYCR1, RAB12, RAB31, RAB36, RAB3B, RABEPK, RAET1E, RANGAP1, RARRES1, RASAL3, RASGEF1B, RASSF8, RBFA, RBFOX2, RBM18, RBM6, RDH5,
REPIN1, RERG, RGS14, RGS22, RHBDD3, RIMS1, RIOK1, RIPK3, RMC1, RMDN1, RNASE4, RNF145, RNF152, RNF185, RNF212, RNF220, RORB, RPL12, RPL14, RPL3, RPL4, RPL7A, RPL9, RPP25, RPSA,
RRAGD, RRP1B, RRP7A, RSL1D1, RTL8B, RUNX3, S100A14, SACK1F, SAPCD2, SCAND3, SCFD2, SCGB1C2, SDAD1, SDR42E1, SEH1L, SELENOP, SEPTIN3, SERHL2, SERPINB5, SERPINI1, SFI1, SFTPA2, SFXN2, SGPL1, SGPP2,
SGSM3, SH2D2A, SH3BGRL2, SHMT2, SINHCAF, SIX1, SKAP2, SLC10A7, SLC12A6, SLC12A8, SLC15A3, SLC17A5, SLC25A13, SLC25A38, SLC26A7, SLC26A9, SLC27A4, SLC35G1, SLC45A3, SLC4A2, SLC50A1, SLC5A6, SLC6A9, SLC7A11, SLC7A5,
SLC9A9, SMAGP, SMARCAD1, SMARCB1, SMPDL3B, SNUPN, SNX5, SNX8, SORD, SOX11, SPAG1, SPATA6, SPDYC, SPMIP5, SRD5A1, SRMS, SRP72, SRPRA, SRRD, SRSF8, SSPN, SSTR5, ST6GALNAC1, ST6GALNAC3, STEAP4,
STMN3, STRADB, STX18, SURF6, SYNM, SYT3, SYT7, TADA2A, TAF3, TARBP1, TARS1, TBL1X, TBL2, TCIM, TDP1, TDP2, TES, TFR2, TGM3, THBS2, TIMM44, TM2D2, TMEM164, TMEM254, TMEM33,
TMEM39B, TMEM62, TMEM94, TMPRSS11E, TMPRSS3, TMT1A, TMTC1, TNFRSF11A, TNFRSF25, TNNI3, TOM1, TPD52, TPGS2, TRAF3IP2, TRAP1, TRIM68, TSC2, TSPAN12, TSPAN3, TSPAN6, TSPYL5, TTC39C, TUBA1C, TUSC1, TXNDC5,
UAP1, UBE2K, UBQLN4, UCK2, UCP2, UGT2B7, ULBP1, UPP2, URI1, UTP14A, UTP3, VARS1, VDAC2, VPS26B, VSIR, VWA5A, XG, XK, XPNPEP3, XRCC6, XYLB, YARS1, YBX2, YKT6, YWHAH,
YWHAZ, ZBED3, ZBTB14, ZC3H8, ZDHHC1, ZDHHC14, ZDHHC9, ZMYND12, ZNF282, ZNF385B, ZNF397, ZNF483, ZNF619, ZNF746, ZNF844

Gene set: GSE216540 0 V 6 FULVESTRANT HUMAN
Study: GSE216540
